# CPC007 VCAP 6H-BRD-K22215695-10.0

Organism: Homo sapiens
Source: Enrichr library LINCS L1000 Chem Pert
Set type: genes differentially expressed after treatment with a drug or compound
Resource: https://clue.io/

Up-regulated or higher (39):
- ANK1 (ankyrin 1)
- BNIP3 (BCL2 interacting protein 3)
- CEP85 (centrosomal protein 85)
- COPS7B (COP9 signalosome subunit 7B)
- COPS8 (COP9 signalosome subunit 8)
- DLEC1 (DLEC1 cilia and flagella associated protein)
- DTX2 (deltex E3 ubiquitin ligase 2)
- EZH2 (enhancer of zeste 2 polycomb repressive complex 2 subunit)
- IGF2R (insulin like growth factor 2 receptor)
- ITGA8 (integrin subunit alpha 8)
- KIF22 (kinesin family member 22)
- LGALS8 (galectin 8)
- LGR4 (leucine rich repeat containing G protein-coupled receptor 4)
- MAB21L1 (mab-21 like 1)
- MTCL1 (microtubule crosslinking factor 1)
- NR0B2 (nuclear receptor subfamily 0 group B member 2)
- POLR1HASP (POLR1H antisense, pseudogene)
- PPFIBP2 (PPFIB scaffold protein 2)
- PPIA (peptidylprolyl isomerase A)
- PPP6R1 (protein phosphatase 6 regulatory subunit 1)
- PRR16 (proline rich 16)
- RADX (RPA1 related single stranded DNA binding protein, X-linked)
- SEC63 (SEC63 protein translocation regulator)
- SYNRG (synergin gamma)
- SYT1 (synaptotagmin 1)
- SYT11 (synaptotagmin 11)
- ZNF839 (zinc finger protein 839)
- ZNF84 (zinc finger protein 84)
- ZNF862 (zinc finger protein 862)
- ZNF93 (zinc finger protein 93)
- ZNHIT1 (zinc finger HIT-type containing 1)
- ZNRF4 (zinc and ring finger 4)
- ZP2 (zona pellucida glycoprotein 2)
- ZPBP (zona pellucida binding protein)
- ZRSR2 (zinc finger CCCH-type, RNA binding motif and serine/arginine rich 2)
- ZSCAN12 (zinc finger and SCAN domain containing 12)
- ZSCAN16 (zinc finger and SCAN domain containing 16)
- ZYX (zyxin)
- ZZEF1 (zinc finger ZZ-type and EF-hand domain containing 1)

Down-regulated or lower (17):
AAGAB, ATP5MJ, B9D2, BTG3, CASKIN2, CDC25B, DTX2P1-UPK3BP1-PMS2P11, ERBB3, FN1, FSTL3, GPR22, HADHB, HRH3, NALF2, PLS1, SLC35F6, TMEM97
